Organism: Homo sapiens
Source: Enrichr library Proteomics Drug Atlas 2023
Set type: proteins whose abundance changes after treatment with a compound
Resource: https://www.nature.com/articles/s41587-022-01539-0

Up-regulated or higher (146):
OGG1, ELK1, FCHSD2, RNF17, ZNF175, BACE2, RNASEL, VWA1, JAK3, PACRGL, ETAA1, PRR36, SCARA3, SUPT3H, AP1S2, PHPT1, RNF111, EVA1C, STK33, ODC1, ARL13B, CFAP57, SERAC1, LOXL2, NLGN2,
TMEM177, CCDC170, AUNIP, KCTD1, HINFP, RCOR2, MT1F, DVL3, H1-2, TMC6, MIER3, NOP10, BCAM, RBX1, RASSF2, REEP1, SIVA1, ZNF286A, LRRC46, PROSER3, ECM1, CALD1, IQCE, PLEKHB1, KBTBD7,
PPP1R15B, UBE2R2, ZNF414, SPOPL, IFT57, CEMIP, PCLAF, NAPEPLD, ZNF776, LRFN3, PGBD1, EREG, MARCHF7, GPBP1, FLYWCH1, SHC4, GMNN, MIIP, CCAR2, POLR2K, DST, HNRNPK, ZBED1, IPMK, AZI2,
PEF1, ZNF197, CCDC14, PET100, PMPCB, TRIB1, KLF16, NOVA1, TTYH3, CEP44, DGCR2, NUS1, NEIL1, CASKIN1, MMACHC, GREB1L, MUS81, RCBTB1, SHANK2, FURIN, CENPT, OBSL1, ZNF771, SGO1, MORC4,
TFR2, C1D, BPTF, MCM8, GLI2, RPS19BP1, BCORL1, MAP4K4, TMEM94, ZNF624, HMCN1, SPOP, SYT7, CYP24A1, GIGYF1, POP5, CNTLN, ASPHD2, SYNGAP1, POLR2L, ZNF664, SYTL3, RTEL1, MID2, CEBPZOS,
TP73, LZTS1, SNX10, EHF, KLHDC8B, PXK, FBXO46, UBN2, IQCB1, KLHDC10, AKIRIN2, M1AP, ZNF428, ZNF511, TSPAN4, RPL37, TIAM2, LIN37, CDCA3, CCNQ, RASSF3

Down-regulated or lower (147):
- GON7 (GON7 subunit of KEOPS complex)
- RGPD8 (RANBP2 like and GRIP domain containing 8)
- SEMA3B (semaphorin 3B)
- CTDNEP1 (CTD nuclear envelope phosphatase 1)
- RAP1GAP2 (RAP1 GTPase activating protein 2)
- CD82 (CD82 molecule)
- BANF1 (barrier to autointegration nuclear assembly factor 1)
- INPP5J (inositol polyphosphate-5-phosphatase J)
- NUCB2 (nucleobindin 2)
- TBC1D13 (TBC1 domain family member 13)
- NPHP3 (nephrocystin 3)
- DUS4L (dihydrouridine synthase 4 like)
- FTH1 (ferritin heavy chain 1)
- ZDHHC8 (zDHHC palmitoyltransferase 8)
- APLF (aprataxin and PNKP like factor)
- CERCAM (cerebral endothelial cell adhesion molecule)
- PGPEP1 (pyroglutamyl-peptidase I)
- S100A11 (S100 calcium binding protein A11)
- GM2A (ganglioside GM2 activator)
- TRAF4 (TNF receptor associated factor 4)
- PTPRB (protein tyrosine phosphatase receptor type B)
- TMSB10 (thymosin beta 10)
- FEZ2 (fasciculation and elongation protein zeta 2)
- PFDN5 (prefoldin subunit 5)
- HMOX1 (heme oxygenase 1)
- ADIRF (adipogenesis regulatory factor)
- SGMS2 (sphingomyelin synthase 2)
- PAFAH1B2 (platelet activating factor acetylhydrolase 1b catalytic subunit 2)
- FYRD1 (FYRN and FYRC domains INO80 complex interactor 1)
- UQCRH (ubiquinol-cytochrome c reductase hinge protein)
- BAK1 (BCL2 antagonist/killer 1)
- PFDN6 (prefoldin subunit 6)
- NQO2 (N-ribosyldihydronicotinamide:quinone dehydrogenase 2)
- MED29 (mediator complex subunit 29)
- LAMA3 (laminin subunit alpha 3)
- SLC35B3 (solute carrier family 35 member B3)
- NRBP2 (nuclear receptor binding protein 2)
- S100A14 (S100 calcium binding protein A14)
- IFI30 (IFI30 lysosomal thiol reductase)
- GEMIN6 (gem nuclear organelle associated protein 6)
- GCH1 (GTP cyclohydrolase 1)
- MYL9 (myosin light chain 9)
- UBE2E2 (ubiquitin conjugating enzyme E2 E2)
- DEAF1 (DEAF1 transcription factor)
- MAGEF1 (MAGE family member F1)
- COX5A (cytochrome c oxidase subunit 5A)
- GATC (glutamyl-tRNA amidotransferase subunit C)
- STARD3NL (STARD3 N-terminal like)
- TCEA2 (transcription elongation factor A2)
- METTL4 (methyltransferase 4, N6-adenosine)
- SLC20A2 (solute carrier family 20 member 2)
- ONECUT3 (one cut homeobox 3)
- GLRX (glutaredoxin)
- UBE2F (ubiquitin conjugating enzyme E2 F (putative))
- HSPG2 (heparan sulfate proteoglycan 2)
- YBEY (ybeY metalloendoribonuclease)
- NOL3 (nucleolar protein 3)
- NR1D2 (nuclear receptor subfamily 1 group D member 2)
- TMEM14C (transmembrane protein 14C)
- XBP1 (X-box binding protein 1)
- ATP5PF (ATP synthase peripheral stalk subunit F6)
- TNNC2 (troponin C2, fast skeletal type)
- TFDP2 (transcription factor Dp-2)
- SPRTN (SprT-like N-terminal domain)
- SZT2 (SZT2 subunit of KICSTOR complex)
- KSR2 (kinase suppressor of ras 2)
- ZNF749 (zinc finger protein 749)
- KLHL9 (kelch like family member 9)
- ADGRV1 (adhesion G protein-coupled receptor V1)
- ARHGAP44 (Rho GTPase activating protein 44)
- COL17A1 (collagen type XVII alpha 1 chain)
- LDHD (lactate dehydrogenase D)
- YAF2 (YY1 associated factor 2)
- MED22 (mediator complex subunit 22)
- ZNF768 (zinc finger protein 768)
- CYP1A1 (cytochrome P450 family 1 subfamily A member 1)
- NDFIP2 (Nedd4 family interacting protein 2)
- ISL2 (ISL LIM homeobox 2)
- CCDC112 (coiled-coil domain containing 112)
- CBR1 (carbonyl reductase 1)
- PFDN1 (prefoldin subunit 1)
- HGH1 (HGH1 cochaperone)
- TSTD1 (thiosulfate sulfurtransferase like domain containing 1)
- SRI (sorcin)
- POLR2I (RNA polymerase II subunit I)
- CLIC3 (CLIC family member 3)
- ERICH5 (glutamate rich 5)
- RAB37 (RAB37, member RAS oncogene family)
- CLK4 (CDC like kinase 4)
- BAIAP2 (BAR/IMD domain containing adaptor protein 2)
- ANTXR2 (ANTXR cell adhesion molecule 2)
- TRIM41 (tripartite motif containing 41)
- PEX19 (peroxisomal biogenesis factor 19)
- DOCK3 (dedicator of cytokinesis 3)
- B4GALT2 (beta-1,4-galactosyltransferase 2)
- ZBTB5 (zinc finger and BTB domain containing 5)
- JUN (Jun proto-oncogene, AP-1 transcription factor subunit)
- TIMM10B (translocase of inner mitochondrial membrane 10B)
- CSGALNACT2 (chondroitin sulfate N-acetylgalactosaminyltransferase 2)
- SET (SET nuclear proto-oncogene)
- FKBP1A (FKBP prolyl isomerase 1A)
- TEP1 (telomerase associated protein 1)
- PUF60 (poly(U) binding splicing factor 60)
- FAM241B (family with sequence similarity 241 member B)
- SF3B5 (splicing factor 3b subunit 5)
- CRELD1 (CRELD disulfide isomerase 1)
- TRAM2 (translocation associated membrane protein 2)
- MAP2K5 (mitogen-activated protein kinase kinase 5)
- MXRA7 (matrix remodeling associated 7)
- GALNT10 (polypeptide N-acetylgalactosaminyltransferase 10)
- TSPAN15 (tetraspanin 15)
- NKX2-8 (NK2 homeobox 8)
- DYNLRB1 (dynein light chain roadblock-type 1)
- HBA1 (hemoglobin subunit alpha 1)
- NGFR (nerve growth factor receptor)
- QPCTL (glutaminyl-peptide cyclotransferase like)
- ABCB4 (ATP binding cassette subfamily B member 4)
- CCDC85B (coiled-coil domain containing 85B)
- FTL (ferritin light chain)
- NKD2 (NKD inhibitor of Wnt signaling pathway 2)
- TIMM8A (translocase of inner mitochondrial membrane 8A)
- USP53 (ubiquitin specific peptidase 53)
- ABCB1 (ATP binding cassette subfamily B member 1)
- ZNF7 (zinc finger protein 7)
- KMT2B (lysine methyltransferase 2B)
- ABCC9 (ATP binding cassette subfamily C member 9)
- ATP6V1F (ATPase H+ transporting V1 subunit F)
- SLC2A13 (solute carrier family 2 member 13)
- LYRM1 (LYR motif containing 1)
- TNFRSF21 (TNF receptor superfamily member 21)
- CORO2A (coronin 2A)
- ST3GAL4 (ST3 beta-galactoside alpha-2,3-sialyltransferase 4)
- CNST (consortin, connexin sorting protein)
- DBI (diazepam binding inhibitor, acyl-CoA binding protein)
- SORBS1 (sorbin and SH3 domain containing 1)
- ALG6 (ALG6 alpha-1,3-glucosyltransferase)
- MRPL50 (mitochondrial ribosomal protein L50)
- LZIC (leucine zipper and CTNNBIP1 domain containing)
- CMC4 (C-X9-C motif containing 4)
- TNKS2 (tankyrase 2)
- ATG4A (autophagy related 4A cysteine peptidase)
- ENDOV (endonuclease V)
- LRP12 (LDL receptor related protein 12)
- POMP (proteasome maturation protein)
- CHP1 (calcineurin like EF-hand protein 1)
- ACTN4 (actinin alpha 4)
- ZNF317 (zinc finger protein 317)

Gene list: Darunavir
